Set: trichostatin A-4821
Species: Homo sapiens
Database: Harmonizome dataset CMAP Signatures of Differentially Expressed Genes for Small Molecules
Set type: small molecule perturbation
Association: gene-small molecule associations by differential expression of gene following small molecule perturbation
Measurement: gene expression by microarray

Increased expression (97):
SH3GL3, HYAL1, FKBP1B, DLX2, GRK5, ARMCX2, BAIAP3, RTN2, TMSB15A, TBXA2R, SAT1, PLCD1, IL21R, PRPH, SERPINI1, EFNA3, FSCN1, FAM13A, CORO1A, RUNDC3B, PDE4DIP, TENT5C, SIRT4, USP2, NXN,
GTF2B, HLA-DQB1, HEY1, RALGPS1, PMEL, DPYSL4, PAIP2B, CRISPLD2, GLDC, IFI6, SYNE3, GEM, PKNOX2, ITPR1, MAST3, RGL1, CA5B, ZDHHC11, MMD, RAI2, RAB11FIP1, ARL4C, NEDD9, ST3GAL5, SERPINB9,
FYN, SERPINE2, GLRX, ADD3, ZCCHC24, KIF13B, EFNB3, ANGPTL4, CLGN, CYRIA, SHFL, MLXIPL, SLC17A7, AHNAK2, ADM, AGFG2, DNAJC12, RGS2, ACSBG1, ZCCHC14, LYST, CDKN1C, WDR47, TUFT1, RASGRP2,
NAP1L3, TUBA4A, KIF21B, RPL3L, PIK3CD, SELENOP, NME5, PCLO, ITM2C, AAMDC, CCDC88A, SLC30A3, CDKN2D, RNFT1, SYT11, STXBP1, NES, ZNF204P, CYP46A1, CXADR, STON1, DHRS2

Decreased expression (100):
- ACKR3 (atypical chemokine receptor 3)
- ADNP (activity dependent neuroprotector homeobox)
- AKAP8 (A-kinase anchoring protein 8)
- AP5S1 (adaptor related protein complex 5 subunit sigma 1)
- ARHGEF16 (Rho guanine nucleotide exchange factor 16)
- ARHGEF5 (Rho guanine nucleotide exchange factor 5)
- ATAD2B (ATPase family AAA domain containing 2B)
- BCAR3 (BCAR3 adaptor protein, NSP family member)
- BRINP3 (BMP/retinoic acid inducible neural specific 3)
- C11orf68 (chromosome 11 open reading frame 68)
- C17orf75 (chromosome 17 open reading frame 75)
- CALHM2 (calcium homeostasis modulator family member 2)
- CASD1 (CAS1 domain sialic acid O acetyltransferase 1)
- CBFA2T3 (CBFA2/RUNX1 partner transcriptional co-repressor 3)
- CCND1 (cyclin D1)
- CCNL2 (cyclin L2)
- COA7 (cytochrome c oxidase assembly factor 7)
- COIL (coilin)
- CTCF (CCCTC-binding factor)
- CTDSP1 (CTD small phosphatase 1)
- CUL1 (cullin 1)
- CYREN (cell cycle regulator of NHEJ)
- DKK1 (dickkopf Wnt signaling pathway inhibitor 1)
- DNAJC7 (DnaJ heat shock protein family (Hsp40) member C7)
- EFNA1 (ephrin A1)
- EGR3 (early growth response 3)
- FAM30A (family with sequence similarity 30 member A)
- FJX1 (four-jointed box kinase 1)
- FOXA1 (forkhead box A1)
- GABPB1 (GA binding protein transcription factor subunit beta 1)
- GMEB1 (glucocorticoid modulatory element binding protein 1)
- HNRNPF (heterogeneous nuclear ribonucleoprotein F)
- HOXC11 (homeobox C11)
- INHBB (inhibin subunit beta B)
- IRS1 (insulin receptor substrate 1)
- IRX4 (iroquois homeobox 4)
- IRX5 (iroquois homeobox 5)
- KEAP1 (kelch like ECH associated protein 1)
- KIF15 (kinesin family member 15)
- LMNB1 (lamin B1)
- LTBR (lymphotoxin beta receptor)
- LY6G5C (lymphocyte antigen 6 family member G5C)
- MED15 (mediator complex subunit 15)
- MEPCE (methylphosphate capping enzyme)
- METTL8 (methyltransferase 8, tRNA N3-cytidine)
- MMACHC (metabolism of cobalamin associated C)
- MPDU1 (mannose-P-dolichol utilization defect 1)
- MPPED2 (metallophosphoesterase domain containing 2)
- MSL1 (MSL complex subunit 1)
- MYC (MYC proto-oncogene, bHLH transcription factor)
- MYD88 (MYD88 innate immune signal transduction adaptor)
- NFKB1 (nuclear factor kappa B subunit 1)
- NRIP1 (nuclear receptor interacting protein 1)
- NSD1 (nuclear receptor binding SET domain protein 1)
- NSMAF (neutral sphingomyelinase activation associated factor)
- P2RY6 (pyrimidinergic receptor P2Y6)
- PHLDA3 (pleckstrin homology like domain family A member 3)
- PLK1 (polo like kinase 1)
- POGK (pogo transposable element derived with KRAB domain)
- PPRC1 (PPARG related coactivator 1)
- PUS1 (pseudouridine synthase 1)
- RASGRP1 (RAS guanyl releasing protein 1)
- RASSF1 (Ras association domain family member 1)
- RRS1 (regulator of ribosome synthesis 1)
- SCRN1 (secernin 1)
- SEMA4C (semaphorin 4C)
- SIDT1 (SID1 transmembrane family member 1)
- SINHCAF (SIN3-HDAC complex associated factor)
- SKA1 (spindle and kinetochore associated complex subunit 1)
- SLC25A15 (solute carrier family 25 member 15)
- SLC29A2 (solute carrier family 29 member 2)
- SLC35F2 (solute carrier family 35 member F2)
- SLC35H1 (solute carrier family 35 member H1)
- SMG9 (SMG9 nonsense mediated mRNA decay factor)
- SNHG20 (small nucleolar RNA host gene 20)
- SPAG7 (sperm associated antigen 7)
- SREK1 (splicing regulatory glutamic acid and lysine rich protein 1)
- SRSF4 (serine and arginine rich splicing factor 4)
- STC2 (stanniocalcin 2)
- SYTL2 (synaptotagmin like 2)
- TLCD3A (TLC domain containing 3A)
- TMEM268 (transmembrane protein 268)
- TMEM62 (transmembrane protein 62)
- TRIB3 (tribbles pseudokinase 3)
- TRMT2A (tRNA methyltransferase 2A)
- TRPS1 (transcriptional repressor GATA binding 1)
- TSKU (tsukushi, small leucine rich proteoglycan)
- UBTF (upstream binding transcription factor)
- URGCP (upregulator of cell proliferation)
- XBP1 (X-box binding protein 1)
- XPO7 (exportin 7)
- YAP1 (Yes1 associated transcriptional regulator)
- ZHX2 (zinc fingers and homeoboxes 2)
- ZIC1 (Zic family zinc finger 1)
- ZMIZ1 (zinc finger MIZ-type containing 1)
- ZNF280D (zinc finger protein 280D)
- ZNF33B (zinc finger protein 33B)
- ZNF668 (zinc finger protein 668)
- ZNF787 (zinc finger protein 787)
- ZNHIT2 (zinc finger HIT-type containing 2)
